# LIG3

Organism: Homo sapiens
Source: Harmonizome dataset LINCS L1000 CMAP CRISPR Knockout Consensus Signatures
Set type: gene perturbation
Association: gene-gene associations by differential expression of gene A following perturbation of gene B
Measurement: gene expression by L1000 assay

ligase III, DNA, ATP-dependent. This gene is a member of the DNA ligase family. Each member of this family encodes a protein that catalyzes the joining of DNA ends but they each have a distinct role in DNA metabolism. The protein encoded by this gene is involved in excision repair and is located in both the mitochondria and nucleus, with translation initiation from the upstream start codon allowing for transport to the mitochondria and translation initiation from a downstream start codon allowing for transport to the nucleus. Additionally, alternate transcriptional splice variants, encoding different isoforms, have been characterized. [provided by RefSeq, Jul 2008] (NCBI Entrez Gene Database, 3980)

Increased expression (249):
SNAP25, RB1, AMDHD2, XIC, L1CAM, NFKBIE, CXCL13, PRSS21, MAGEA3, IGF2BP3, GPM6A, ABCG2, DMD, ZIC1, GRIA2, STMN2, PLCB1, SLC2A5, MEN1, MAGEA4, SMC1A, CHST2, CCP110, ARNT2, MXI1,
SLC26A2, CA2, DNAJC6, SLC14A1, CALML5, EMX2, ASCL1, SCN3A, BAALC, BCHE, NSG2, MPPED2, CHGB, RELB, PDGFRA, ZEB1, LOXL1, NEAT1, DNAJA3, ID3, POSTN, FABP7, IGSF3, GINS1, RAB29,
ADIRF, PITX3, SYT1, PDE4B, PLPP3, GAP43, EDN3, TTC3, TNFSF4, PTGER4, CSRP3, SI, CD9, NTRK2, SLC26A3, RCBTB2, TOX, MAGED2, SST, PPP3CA, IRF1, MAGEA12, ADAMTS5, PDE8B, COL9A2,
CXCL10, ZNF185, PRUNE2, PMP2, PRSS3, GBP1, MSLN, RGS20, CD40, MEIS2, B4GALT5, GPM6B, POU2AF1, ENPP2, PTN, MAGEA1, CREG1, SERPINI1, PNMA2, PCSK1, PCK1, FBXO11, EFNB2, WLS, ZFP36L2,
HOXB7, MRTFB, TRPC1, MYBPC1, CDKN2C, GARS1, MEP1A, ABCG1, NBEA, DHRS11, JAG1, BRINP3, INA, ALDH6A1, ZNF395, LIMA1, GALNT14, PNMA8A, GFAP, SLC4A4, FGF1, RPP38, GPD1L, FMO1, FUT9,
PGF, LRRN3, PALLD, POU4F1, GRAMD1C, CHST11, DPYD, PAX5, CDC20, JADE3, TKTL1, CCNB1, PFN2, WWTR1, PRAME, GBA3, GNG12, ADAMDEC1, VCAM1, PLP1, RUNX1T1, AIM2, NPR3, DZIP1, BICD1,
CPOX, CYTL1, IVNS1ABP, GATA2, SCRG1, CACNB2, ORC1, COL4A5, ITM2A, FANCL, RRAS2, CD74, ANK2, CYBRD1, HLTF, SRPX, CLCN3, CRNKL1, TPH1, KCNJ16, MINDY3, ITPRID2, AKAP11, EYA2, MYOF,
TP53I3, COL9A3, ST13, DCX, RFTN1, WIF1, RIMS3, MECOM, POLR3G, ECHS1, NXT1, MACIR, PCDH9, DUSP2, PPIP5K2, EPHA3, PTHLH, NCAPG, STAB1, PSMB9, SPARCL1, REEP1, KAT2B, TMEM14A, PRELID3B,
LOC730101, MAPRE1, GUCA2B, CSRP2, ERLIN1, CALML3, PLTP, BCAR3, CD59, ABCC4, PRMT1, KRT14, TRAPPC3, SACS, IGLL1, BBOX1, NDRG4, HACD1, SOX10, AKR7A3, SRGN, TFEC, CHRNA3, LRRC17, ESM1,
C14orf132, CNTN1, NEFH, LDOC1, PAPSS1, SOBP, FCGBP, KIFAP3, BTBD3, SCPEP1, NRCAM, MAB21L1, OPTN, MRC2, CCNE1, JAM2, CNGB1, KIF15, PTCH1, MEIS1, RGS4, ACADM, TPTE, ZNF133

Decreased expression (249):
RPS4Y1, LSM5, EIF1AY, S100A8, TLCD3A, TGFBI, TFPI2, KDM5D, LYZ, CXCL8, CEACAM6, CCL20, SERPINF1, S100A9, ADI1, C4BPA, SRC, IL7R, G0S2, AZGP1, ASPN, CD52, SLC19A2, DDX3Y, POLR2D,
CYP4B1, RARRES2, FGG, CTSH, TXNDC9, GPRC5A, GLUL, F5, QPCT, SH3BP4, SPON2, CD99, SEC61G, CPB1, RNASE1, CD55, IFI6, AGR2, CTSZ, CFB, SELL, CFD, LGALS13, LAMP3, APOH,
LBH, CASP2, CPVL, PLS3, TNFAIP6, IL1RN, TM4SF1, ATP8B1, S100A2, KRT18, KRT19, NUSAP1, TOX3, PEG3, OAS2, SCD, BID, LCK, MS4A4A, ALDH1A1, TLE5, EPHX1, CYP2B6, GRB14, CXCL1,
CES1, CRK, ALDH2, TYROBP, BEX1, IDO1, ST6GALNAC2, APOC1, HNMT, FIS1, MX1, IL6R, AREG, SELENOP, ASPH, ADGRG2, S100A10, HLA-DQA1, PLN, DCN, PID1, NPTX2, LCN2, KCNS3, REC8,
SORBS2, NPY1R, HSD11B1, RBM3, FGF13, CCNA2, GSTT1, GNG11, LEFTY1, SAMHD1, PLA1A, SPINK1, CEACAM5, COXFA4, SERPINB9, PON3, ST6GAL1, TACSTD2, CHMP4A, UPP1, GDF15, SHTN1, MRPL33, CCL18, CD300A,
GPC3, SLC7A11, RSL24D1, TSPYL5, ACSL1, CCL19, ALCAM, SLC2A10, ARPC2, HIP1, SEM1, FN1, PAK1, PFDN4, CPB2, ATF3, RAPGEF5, PLIN1, FSTL1, ATP5F1E, OGFOD1, CCL15, ADM, SH3BGRL3, COX7B,
MAP2K1, SERPIND1, RPL36, ETS1, CXCL5, TSPAN6, AP1S2, GSTO1, KDSR, SLAMF7, CCN2, MBL2, CADPS2, MET, IFITM3, LXN, BBLN, CDC42SE1, DNASE1L3, R3HDM4, FADS1, KRT23, KYNU, COQ8A, LST1,
YWHAB, PLAAT3, TMEM45A, YAP1, HEBP2, MRPS30, MYO1B, TRIM22, COL10A1, CCR2, MDFIC, PTK2, RIPOR2, ALOX5, TMEM204, OAS3, GREM1, CFI, ABHD6, UQCR11, FGB, SFRP4, IL17RA, ADIPOQ, ITGB2,
IFITM1, AXL, ESRP1, STAT4, FCER1G, MB, PIPOX, SERPINB1, SNRPE, THBS2, COMP, ELN, NPM3, ALB, PRKCB, ARPC3, PLK1, F3, GPX1, UQCRB, ASRGL1, DHRS3, NDUFA1, ANXA3, NDRG2,
CYP1A2, NUPR1, ATP5ME, HDAC9, AGT, TPPP3, NDUFV2, RYBP, LSP1, CLEC2B, ARID1A, TUBB2A, ZHX2, FGA, SLC7A5, TGM2, AVL9, LSM8, ORM1, PRDX2, AKAP7, ASNS, CD6, RGS10

Link: https://ncbi.nlm.nih.gov/gene/3980
